Increased drug resistance in MOLM-13, sorafenib 50.0 nM
Homo sapiens, BioGRID ORCS

KO of hit genes results in increased resistance to sorafenib

Cells: MOLM-13 (Acute Myeloid Leukemia Cell Line)
Setup: Drug Exposure, 14 Days, sorafenib 50.0 nM
Phenotype: response to chemicals
Library: Human Improved Genome-wide Knockout CRISPR Library (CRISPRn, knockout, Cas9)
Format: Pool, positive selection
Genes scored: 985
Analysis: MaGeCK
Hit criterion: Score.2 (p-Value) <= 0.05
Study: Damnernsawad A (2022), PMID 33375770

Hits (985):
LZTR1, ZNHIT3, TXNDC9, BIRC6, TSC2, HADH, AP2S1, PPP1R8, DHX15, NPRL2, EBNA1BP2, MAT2A, TMEM62, RSL1D1, CADM2, LSM5, TNK2, CEP63, MAK, PIP5K1A, ATP8A2, TSC1, EXOSC8, C1orf52, HRC,
PUS7, TTF2, ABCB1, ACTL6A, CDK1, ZNF816, SMARCB1, PIWIL2, NDST4, SEPSECS, TAF7, PNPO, DUSP18, SCAF4, TPK1, TUBE1, RPLP0, GMNN, TRIP13, ZDHHC24, GOT1, LTA4H, TP53BP1, RPL27A, TMTC4,
UBTF, RDX, MANBAL, STAM, CIBAR1, KRT76, MSL2, PRUNE1, BPNT2, UXS1, UBE2Q2, UNK, TEX10, TMEM150A, YJU2B, RETREG3, ZNF37A, C6, IMPDH2, PLAGL2, COCH, GP5, NDOR1, PRH2, CCL2,
XAB2, PPIL4, DCX, SUN2, WFDC1, CETN3, DCBLD1, CNOT6, TNFRSF14, TRAPPC3L, SCN4B, ZNF407, HSPB6, CLN3, TBC1D7, GABRR1, GRAMD2B, PHKG1, NSMCE3, MAPK12, AVPR1A, COPS8, RCN1, DNAH6, LMTK2,
UBQLN4, AMBRA1, CYFIP1, NOAZFP, ZNF572, MMD, NLGN4X, AK6, CNST, C11orf65, FAAP24, BRDT, CCDC136, PABIR1, MOXD1, NEURL1, SMC2, RTL8A, ELMOD2, EFR3A, CARS1, CNOT3, EXOSC10, SRPK1, TSTD2,
AIFM1, ARHGEF38, DHODH, PPAN, STAG2, CNGA1, PITRM1, KLF11, TMC4, ZNF589, AQP3, TMED8, DRAP1, SLC25A21, TRAPPC8, CLRN1, ZNF596, CLC, KANSL2, PIK3C2G, ATCAY, STEEP1, CCDC90B, CDH23, RPSA,
BCLAF1, MYRF, SMARCC1, SNRPD3, PGAP4, AARS2, GRB2, TUBD1, ECSIT, PNMA6A, DNAJC16, MTIF2, PDE4D, PICALM, NANOGNB, FASTKD2, MRPL32, MRPL51, TMEM11, U2AF1L4, CFHR4, DEFB114, PGBD1, MRPS10, RAB20,
SF3B6, CDC42EP4, RAB4A, COPS7A, CREB5, ERCC8, MYL3, NT5M, PFN1, RPUSD4, SLC7A5, VPS36, RIOK1, ZNF675, FSAF1, DENND1A, DZIP3, MYB, TMEM64, TRA2B, INTS6, ARPIN-AP3S2, TARDBP, TMEM168, RPS4X,
NR2C1, ZNF552, CDCA7, TFIP11, TMEM198, WDR89, CLEC2D, BRCA2, GEMIN5, IFNGR2, KLHL41, RBFOX1, GNPNAT1, ABHD13, ESAM, FBXW8, RXRB, PSMB2, EIF4E, WDR70, EXOSC6, LATS1, NOP16, SNRNP25, DNASE1,
GNB1L, TMEM160, DEFB123, C4BPB, TAF2, ARHGAP45, EXOC6, ZNF345, YARS1, GPI, TAFAZZIN, VPS33A, METTL23, ATP6AP2, RAB14, ALDH1L1, MED30, CNIH3, DROSHA, GTPBP4, CDX4, PDCD4, RHOD, SURF2, VPS18,
HMGA2, ANOS1, COPG1, CXCR3, GNB5, MORC1, NUDCD3, SNX18, UBOX5, VAV2, DBI, C5orf15, ARHGAP39, CDKL3, LACRT, PRKCE, SEC61B, WDR25, AFAP1L1, ARL2BP, RABGGTB, SPICE1, EIF3F, CENATAC, STX4,
CTC1, ETV1, HIGD1C, MAPK8IP3, TM4SF20, TMEM121, PPCS, NPHP3, METTL26, CALY, DNASE1L3, PRXL2B, H2BC8, MAGEA8, PSMA7, MOCS2, TPI1, PPIP5K2, RAB33B, STOML2, RIMOC1, COX4I1, NNMT, SPRED1, DNMT3A,
AUTS2, CCDC178, GEMIN7, MRPS24, PDSS2, GPR75, SDSL, HTR7, PLEKHM1, ECHDC1, TARS1, CRYGC, GABARAPL2, PSMB3, ZNF207, PLG, CDADC1, CLINT1, SF3B5, KPNA3, SENP1, ABCC9, CDK16, DCLRE1B, RAD23B,
SEC14L1, SPIC, TMEM82, RPS16, RALBP1, CENPU, CACNA1S, HYOU1, RBM34, KIF16B, IQCH, ROBO2, SPRTN, TM6SF1, PGK2, RAB2B, LRMDA, MC5R, THOC2, CCNI, ERCC1, PRKRIP1, UBFD1, PACRGL, ACOT9,
RTRAF, CCDC62, DYNC1LI2, ENTPD8, GPR65, PEX11A, SLC41A1, ANAPC11, MRAS, TMPO, C5orf22, QNG1, IBA57, RASSF3, RD3, NOL9, FZD10, GTF2H4, POLR3A, PSMA2, RHOG, TBCD, ZNF813, NF1, ARPP19,
C9orf43, FKBPL, ITGAM, PIM1, THAP11, CENPE, CPSF7, ARID2, DEPDC5, CFHR3, HOOK2, NUP43, CHRM3, NCAPD3, SLK, TGM1, TEN1, MMP16, CDKAL1, MCM6, NDUFA1, GLB1L3, PSMD2, RBM6, SH3GL1,
NAA25, PUS3, TCTN3, GZMB, LRRC49, MBL2, PTPN6, PUSL1, UBE2L3, 285464, SPCS2, TEDC2, SH3BGRL, ZNF440, TMPRSS15, ATPAF1, ZNF83, CHMP4C, PIGC, CD164, NFKB2, RAD51, RNF111, TIA1, TTC27,
AKR1C1, CPNE4, PAGE4, USP9Y, FABP4, NIPAL4, TMOD2, RBM17, RIOK2, BOLA3, C5orf63, CAPG, GPX2, MTPN, NOP56, SMURF2, TEX56P, LONP2, SCYL1, ZBTB21, TIGAR, UTP4, PTGES2, KLC4, OSBPL10,
TMIGD2, KRTAP19-6, TADA2B, LCOR, CBFA2T2, DPH6, LRSAM1, PPAT, VPS45, ABL1, SLC52A3, TAAR6, TIPIN, VPS37B, SET, C1QTNF6, ADGRF5, PLCXD2, RACGAP1, SERP2, SULT1C4, TMX1, TRDMT1, SLC8A3, ATP6AP1,
RNF4, RNF8, SESTD1, SHOX, SLC25A29, CATSPERQ, CCDC110, POLE2, DHRS12, KEAP1, RPL3L, RPS27L, SSR4, ZNF492, ZNF701, ODAPH, CDS2, NIPA2, RASSF6, ST3GAL4, TRPV3, CDH15, JOSD1, WNT5A, ZMYND11,
DCDC1, DDX23, TAF3, UBE2E2, SEM1, PARD6B, DCLRE1C, DYNC1H1, MMP9, MRPS31, NRSN2, POLR1F, ZNF217, CCT8, CEACAM19, GAPDH, MLLT10, ENTPD7, MTMR11, RPL14, RRP1, SLC35G2, AICDA, COG2, EXOC5,
LMNB1, SETD2, SNRPA, ALDH1A2, C6orf163, C6orf62, MATN3, SRRM1, UBE2I, ZNF770, HDAC3, TOP1, TAFA4, NCBP2, EMC2, PPP1R12A, RAD51B, ACTR8, EIF2B3, MATCAP2, NPBWR1, PRMT3, ZNHIT6, RPS6KA6, PRELID3B,
ABCA6, ARL8B, CLTC, INTS11, CRTAC1, GABARAPL1, GADD45G, POT1, TLCD1, FANCC, INPPL1, KCNIP2, VIRMA, C11orf52, EEF1E1, LYRM4, USP27X, ZNF581, CLTB, OTX1, TMPRSS13, ZIC4, TPP2, ELP5, MDN1,
SLC6A6, SKAP2, PSMA6, RNASEH2B, SNX31, TMEM207, FFAR3, ILF2, NDRG3, CAMSAP3, PDILT, RSRC1, ZP2, GOLGA7, POLR3D, TMEM50B, NLRC4, ABRA, DCAKD, GPHA2, RBM25, RNASE3, HYAL1, SLC35A1, PPP1CB,
ABT1, HACD2, UQCRB, OTULINL, FAM174C, KCTD21, INTS14, XRCC2, ZNF335, TDP1, DLGAP2, TASOR, LEPROTL1, NUAK1, THAP12, SYNDIG1L, TSPAN8, KRTAP19-8, RAB27A, ABLIM3, ARHGEF9, CIAO1, DCTN2, SNF8, TIPARP,
RGPD2, KAZALD1, SLC13A4, SLC22A13, VPS8, ZNF653, ASPHD2, CCNA2, DYNC1I2, NAGA, RASGEF1B, CLPSL2, RPGRIP1, GATD3, ZPR1, ABCC2, WIPI1, ZNF468, FGGY, MMD2, SLCO6A1, TM2D1, TMEM210, ARHGEF40, MTRFR,
C1QTNF5, GPR141, NMRK2, PXMP2, KLRF2, TCERG1, CYP7A1, P4HA1, PHOX2A, MRPS12, SMS, CYP4A11, IQCN, MRGPRX3, PRAMEF11, ZNF563, POTED, PRIMPOL, PPP4C, PMVK, CASP2, RGS7, TMEM212, SCGN, TCP10L,
VPS13A, MTX2, CHMP3, NHSL1, WDR53, DNAJA4, SMARCD2, GSTA3, KRTAP10-10, GRAPL, RFK, LMBRD1, FRMD7, ALDOC, C19orf18, CDH24, CNFN, ERCC3, FAM43B, FGD6, GANAB, IGDCC4, KLF3, LRAT, NR1D1,
PALM2AKAP2, PGS1, PKD1L2, PRDX6, PRPF19, SAFB2, SERPINA1, SYCP2L, TACR1, TMCO2, CCDC74B, MTRF1, ARL3, CDC20, F7, GRID1, RMI1, SPAG11A, TMX3, VARS2, B3GALNT1, ABAT, ACTR3, ACVR2B, BRPF1,
CFAP90, CCDC150, CMPK1, COQ10B, CSTF3, DBH, STYXL2, CIAO2B, FANCA, FCER1G, FTSJ3, GAB2, RACK1, HNRNPA1, KRIT1, CARMIL1, MAP1LC3A, MBNL2, MFAP1, MPHOSPH8, MZF1, NAA35, NEK8, PBX3, PDRG1,
PLA2G4A, RAB1A, RPH3A, SLC25A11, SLC35A2, SLC35A3, SLC38A2, SSBP2, UBE3D, VASH1, WNT7A, WNT8A, RPL4, ADD3, AKAP3, ARMC6, ARRDC3, BMS1, CD151, DIRAS2, EEA1, EPN1, ETHE1, FBXO39, FBXO48,
FBXW4, FRYL, GPR180, INO80B, KNOP1, LDLRAP1, LIN28A, LTC4S, MARS1, MCTP1, MEN1, MGAT3, MSRB3, NAV1, NINJ2, NRIP3, ORC4, PIK3R5, POMP, RAB22A, RASL11B, SARS1, SF3A3, SIAH1, SPAST,
SRFBP1, SRP19, TMEM109, TMEM192, TSFM, TSPAN13, UROD, ZFP2, ZNF683, TNFRSF17, TRIM45, TTC17, TYR, UNC13D, UQCC2, VPREB1, ZDHHC6, ZSWIM2, ALG5, ARHGAP44, ARL14, ATG7, SELENOH, CD46, CDH11,
CHP1, ESRP1, FEN1, NIPSNAP2, GCNT3, GPX7, GTF2A1L, HDAC9, H4C8, ELP1, JADE3, LDB1, LGR5, MBOAT1, MED23, PALS1, PWWP3A, NMNAT2, NUP88, PDE4B, PECR, PIDD1, PPP2R5A, RAB9B, RANBP1,
RBM45, ROCK1, RRAGA, SDAD1, SERPINE2, SFTPB, SLC16A6, SYNGR3, TAAR8, MBD3L3, KRTAP9-6, KRTAP19-4, ALG9, BICDL1, CGRRF1, COMMD10, CST8, CTSZ, DDX6, DHRS11, DIRAS1, DOK1, ECH1, FZD4, GPR135,
GSTM3, GZMK, HEPN1, IL25, INIP, INVS, KCNK1, BORCS5, MAU2, MBD2, MYBL2, NDFIP2, NGLY1, NIPBL, NSUN4, PHTF1, PIAS1, PLCD4, PTPN1, RAF1, RANBP3, RASA3, RHD, RRM2, SGSM2,
SIPA1L2, SMARCA1, TAGLN2, CRIPTO, TKT, TNS4, TOX4, UGCG, USF2, ZNF285, ZNF556, PRAMEF22, AARS1, ADPGK, ASB14, ATP10A, B4GALT7, CCDC186, C3orf80, CAND2, CD3G, CLASRP, CORO6, DENND2C, DUSP3,
GCOM1, GJB5, HBM, HJURP, HPS6, IPPK, KCNH7, KRTAP20-1, KRTAP5-1, LSG1, MIA2, NELFE, PAFAH1B1, PHYHIP, PRPF8, RAD1, SACM1L, SERPINB1, SNX9, TMEM50A, UBA2, WNT6, XPO4, DOCK10, EIF2S2,
FIP1L1, IGIP, LCE5A, DNAAF11, MRPL1, NDUFAF4, NT5E, PDCD5, PSMA1, RABL3, RPL35A, SMCO4, SRP54, SUB1, PSG11, TIPRL, S100A7A, BDP1, SSX2, ARF4, KRTAP4-8, CYCS, CYP3A43, CAPZA2, RPS29,
PPIA, SUMO2, RPL32, DEFB108B, TMED7-TICAM2, PLGLB2, H2BC21, SPATA31A3, WASHC2A, PPAN-P2RY11
